Organism: Homo sapiens
Source: Enrichr library LINCS L1000 Chem Pert
Set type: genes differentially expressed after treatment with a drug or compound
Resource: https://clue.io/

Up-regulated or higher (26):
- ADM (adrenomedullin)
- ADRA1A (adrenoceptor alpha 1A)
- ANGPT2 (angiopoietin 2)
- CACNA1G (calcium voltage-gated channel subunit alpha1 G)
- CCHCR1 (coiled-coil alpha-helical rod protein 1)
- CD3G (CD3 gamma subunit of T-cell receptor complex)
- CD4 (CD4 molecule)
- CNTFR (ciliary neurotrophic factor receptor)
- DUSP6 (dual specificity phosphatase 6)
- ECHDC1 (ethylmalonyl-CoA decarboxylase 1)
- FXR1 (FMR1 autosomal homolog 1)
- HSPA13 (heat shock protein family A (Hsp70) member 13)
- IL16 (interleukin 16)
- ITFG1 (integrin alpha FG-GAP repeat containing 1)
- LAX1 (lymphocyte transmembrane adaptor 1)
- LHX1 (LIM homeobox 1)
- MAGI1 (membrane associated guanylate kinase, WW and PDZ domain containing 1)
- OR7C1 (olfactory receptor family 7 subfamily C member 1)
- PACRG (parkin coregulated)
- PKLR (pyruvate kinase L/R)
- PPP2R5B (protein phosphatase 2 regulatory subunit B'beta)
- PRKCH (protein kinase C eta)
- SIGLEC8 (sialic acid binding Ig like lectin 8)
- SOX11 (SRY-box transcription factor 11)
- SPICE1 (spindle and centriole associated protein 1)
- ZNF365 (zinc finger protein 365)

Down-regulated or lower (47):
ADAMTS7 ADCK2 AREG ARHGEF18 BABAM2 CCR1 CDC14B CDK19 CFAP68 CRCT1 CUL4B CXCR3 DBNDD1 DDX28 DHRS2 DKFZP434A062 DMAC2 DPT DUSP26 EML3 ENPP1 FAM149B1 GAR1 H2BC8 HFE
HUNK HUS1 ID4 IGFBP1 IL1R1 LINC01565 NEU2 NRG1 PIN1P1 PPIE PPWD1 PTPRC PWP1 RGS10 SRCAP STK10 SUB1 TMEM164 ZNF821 ZNF83 ZSCAN18 ZSCAN2

Gene set: CPC007 HA1E 24H-ncgc00011606-02-10.0
